Organism: Homo sapiens
Source: Enrichr library LINCS L1000 Chem Pert
Set type: genes differentially expressed after treatment with a drug or compound
Resource: https://clue.io/

Up-regulated or higher (110):
ZRSR2 HIGD2A FUS CDK10 CHMP1B DDB1 KIRREL1 EDA PTK2B TANK CPD HEMK1 VIPAS39 JUN HSP90B1 TAF4 PTGES HACD3 CCL25 REG1CP CARMIL1 LAP3 HADH GTPBP1 HIGD1B
TAF1A TRIM13 IFNGR1 NOS3 ASRGL1 IGHM PRAMEF11 HAVCR1 ARHGAP19 CDH3 DTNA RAD50 DYNC2LI1 HNF4G NPEPL1 HOXA1 CETN1 CD44 PGAM1 C2CD5 DNMT1 SLC5A6 GPC1 CTNND1 DBP
COL1A1 DR1 DCAF11 KLHL21 LIN7A HLTF PLCE1 TLCD3A REEP4 C5 ZNF335 COCH GTF2H3 XK GPR107 CCHCR1 ARID4B DPYSL3 IGF1R CACNG4 ZNRF4 FBXO24 MAIP1 MMP1 CSF2RA
UNC93B1 HEBP1 LSM14A PPP2R5B BIRC2 GPR22 BTF3P11 DICER1 CCND2 BAX CEP76 INTS12 GRIN1 WFDC8 CAPN10 UTP14A AASS HAUS5 SQOR ZP2 PAX4 COL14A1 HOMER2 PKLR ICA1
CNTN1 RPS6KB1 HSPH1 COL10A1 SFRP1 ADH5 EGFR PPP2R5C CA14 DRD2

Down-regulated or lower (141):
- TMEM97 (transmembrane protein 97)
- BNIP3L (BCL2 interacting protein 3 like)
- RECK (reversion inducing cysteine rich protein with kazal motifs)
- NMT1 (N-myristoyltransferase 1)
- CREBBP (CREB binding lysine acetyltransferase)
- TVP23B (trans-golgi network vesicle protein 23 homolog B)
- ATF4 (activating transcription factor 4)
- B4GALT7 (beta-1,4-galactosyltransferase 7)
- CHL1 (cell adhesion molecule L1 like)
- CD8B (CD8 subunit beta)
- INTS15 (integrator complex subunit 15)
- FAM53B (family with sequence similarity 53 member B)
- CFAP20 (cilia and flagella associated protein 20)
- HIF1AN (hypoxia inducible factor 1 subunit alpha inhibitor)
- TMEM109 (transmembrane protein 109)
- ATP9A (ATPase phospholipid transporting 9A)
- GART (phosphoribosylglycinamide formyltransferase, phosphoribosylglycinamide synthetase, phosphoribosylaminoimidazole synthetase)
- TSR3 (TSR3 ribosome maturation factor)
- LBR (lamin B receptor)
- ALDOA (aldolase, fructose-bisphosphate A)
- ICAM3 (intercellular adhesion molecule 3)
- GGTLC2 (gamma-glutamyltransferase light chain 2)
- KIAA0509
- DNAH3 (dynein axonemal heavy chain 3)
- WDR83OS (WD repeat domain 83 opposite strand)
- CEP135 (centrosomal protein 135)
- LYRM1 (LYR motif containing 1)
- TRAPPC13 (trafficking protein particle complex subunit 13)
- FAM135A (family with sequence similarity 135 member A)
- APMAP (adipocyte plasma membrane associated protein)
- PIN1 (peptidylprolyl cis/trans isomerase, NIMA-interacting 1)
- DLGAP1 (DLG associated protein 1)
- LPGAT1 (lysophosphatidylglycerol acyltransferase 1)
- PHKB (phosphorylase kinase regulatory subunit beta)
- CLN5 (CLN5 lysosomal BMP synthase)
- TASOR2 (transcription activation suppressor family member 2)
- HLA-DMA (major histocompatibility complex, class II, DM alpha)
- HESX1 (HESX homeobox 1)
- CDC14B (cell division cycle 14B)
- B3GALT1 (beta-1,3-galactosyltransferase 1)
- PPAT (phosphoribosyl pyrophosphate amidotransferase)
- AK2 (adenylate kinase 2)
- AOAH (acyloxyacyl hydrolase)
- ITSN2 (intersectin 2)
- CLDN18 (claudin 18)
- CD1E (CD1e molecule)
- CCL5 (C-C motif chemokine ligand 5)
- TP53BP1 (tumor protein p53 binding protein 1)
- CTSE (cathepsin E)
- AP3S2 (adaptor related protein complex 3 subunit sigma 2)
- ETF1 (eukaryotic translation termination factor 1)
- USP14 (ubiquitin specific peptidase 14)
- GNAS (GNAS complex locus)
- GTF2E2 (general transcription factor IIE subunit 2)
- TRAPPC14 (trafficking protein particle complex subunit 14)
- GNG11 (G protein subunit gamma 11)
- NUS1P3 (NUS1 pseudogene 3)
- CLUL1 (clusterin like 1)
- EHD1 (EH domain containing 1)
- ADRA1A (adrenoceptor alpha 1A)
- PTPN21 (protein tyrosine phosphatase non-receptor type 21)
- ICAM1 (intercellular adhesion molecule 1)
- GATA3 (GATA binding protein 3)
- DYNC2LI1 (dynein cytoplasmic 2 light intermediate chain 1)
- ACO2 (aconitase 2)
- PGAP4 (post-GPI attachment to proteins GalNAc transferase 4)
- SATB1 (SATB homeobox 1)
- APEH (acylaminoacyl-peptide hydrolase)
- B4GALT1 (beta-1,4-galactosyltransferase 1)
- CISD1 (CDGSH iron sulfur domain 1)
- TMEM230 (transmembrane protein 230)
- CSTF1 (cleavage stimulation factor subunit 1)
- ADCY2 (adenylate cyclase 2)
- AZI2 (5-azacytidine induced 2)
- BBLN (bublin coiled coil protein)
- EHMT1 (euchromatic histone lysine methyltransferase 1)
- CLDN11 (claudin 11)
- BLVRA (biliverdin reductase A)
- BLOC1S1 (biogenesis of lysosomal organelles complex 1 subunit 1)
- CLEC7A (C-type lectin domain containing 7A)
- RPN1 (ribophorin I)
- TAT (tyrosine aminotransferase)
- GFPT1 (glutamine--fructose-6-phosphate transaminase 1)
- ACRV1 (acrosomal vesicle protein 1)
- CDKN1C (cyclin dependent kinase inhibitor 1C)
- HLA-DRA (major histocompatibility complex, class II, DR alpha)
- SLF2 (SMC5/6 complex localization factor 2)
- DUSP4 (dual specificity phosphatase 4)
- PLEKHH3 (pleckstrin homology, MyTH4 and FERM domain containing H3)
- ASMT (acetylserotonin O-methyltransferase)
- PIERCE1 (piercer of microtubule wall 1)
- BEND5 (BEN domain containing 5)
- PIK3R4 (phosphoinositide-3-kinase regulatory subunit 4)
- SUGCT (succinyl-CoA:glutarate-CoA transferase)
- STAT5B (signal transducer and activator of transcription 5B)
- ARHGAP33 (Rho GTPase activating protein 33)
- SIRAL2 (SIR2 antiphage like 2)
- AOX1 (aldehyde oxidase 1)
- CASP10 (caspase 10)
- COX7A2 (cytochrome c oxidase subunit 7A2)
- CYP3A43 (cytochrome P450 family 3 subfamily A member 43)
- CACNA1I (calcium voltage-gated channel subunit alpha1 I)
- CYP21A2 (cytochrome P450 family 21 subfamily A member 2)
- ADGRB3 (adhesion G protein-coupled receptor B3)
- ASGR2 (asialoglycoprotein receptor 2)
- AKR1C1 (aldo-keto reductase family 1 member C1)
- DPF2 (double PHD fingers 2)
- ABL1 (ABL proto-oncogene 1, non-receptor tyrosine kinase)
- DOCK6 (dedicator of cytokinesis 6)
- MAPKAPK2 (MAPK activated protein kinase 2)
- GM2A (ganglioside GM2 activator)
- CALM1 (calmodulin 1)
- DCAF7 (DDB1 and CUL4 associated factor 7)
- AURKA (aurora kinase A)
- BAHD1 (bromo adjacent homology domain containing 1)
- KDELR2 (KDEL endoplasmic reticulum protein retention receptor 2)
- FAM174B (family with sequence similarity 174 member B)
- HBB (hemoglobin subunit beta)
- ASPH (aspartate beta-hydroxylase)
- EIF5A (eukaryotic translation initiation factor 5A)
- RXYLT1 (ribitol xylosyltransferase 1)
- PCM1 (pericentriolar material 1)
- BHLHE40 (basic helix-loop-helix family member e40)
- TMCO1 (transmembrane and coiled-coil domains 1)
- XBP1 (X-box binding protein 1)
- LRRC15 (leucine rich repeat containing 15)
- EPAS1 (endothelial PAS domain protein 1)
- CCN2 (cellular communication network factor 2)
- EFCAB11 (EF-hand calcium binding domain 11)
- ASIC2 (acid sensing ion channel subunit 2)
- DEPDC5 (DEP domain containing 5, GATOR1 subcomplex subunit)
- DTNA (dystrobrevin alpha)
- HAUS7 (HAUS augmin like complex subunit 7)
- ABCG1 (ATP binding cassette subfamily G member 1)
- ENPP1 (ectonucleotide pyrophosphatase/phosphodiesterase 1)
- SYPL1 (synaptophysin like 1)
- DHX30 (DExH-box helicase 30)
- IDH2 (isocitrate dehydrogenase (NADP(+)) 2)
- ARID5B (AT-rich interaction domain 5B)
- MTCL1 (microtubule crosslinking factor 1)
- TIMCC (TIM double twin CX3C motif chaperone)

Gene set: CPC007 A549 6H-BRD-A58924247-10.0
